# Dactinomycin

Organism: Homo sapiens
Source: Enrichr library LINCS L1000 Chem Pert Consensus Sigs
Set type: genes differentially expressed after treatment with a drug or compound
Resource: https://maayanlab.cloud/sigcom-lincs/#/Download

Up-regulated or higher (244):
ABHD17A, ACP6, ACTR2, ADAM9, ADD3, ADI1, ADIPOR1, ADIRF, AEBP1, AGPAT1, AIDA, ALDH3A2, ALDH5A1, ANXA1, AOC1, AP2M1, AP3S1, APLP2, ARPC1A, ASAP2, ASNS, ASPN, ATP10B, ATP1B3, ATP6AP1,
ATP6AP2, ATP6V0B, ATRAID, BABAM2, BACE2, BAG6, BCAP31, BLNK, BSG, CALD1, CAPG, CAV2, CDH1, CEP70, CETN2, CFB, CFD, CHMP3, CHMP5, CKB, CLIC1, CNDP2, CNPY3, COL11A1, COL18A1,
COL1A2, COL3A1, COL4A5, COL5A2, CPM, CTSB, CTSV, CTSZ, CXADR, CYBA, CYBRD1, DDOST, DHCR24, DKK3, DNAJC10, DNASE1L1, DPYSL3, ECM1, EGFL6, EHMT2, EIF5A, EMP1, ENPP4, EPHX1, ERAP1,
EXPH5, F8, FAM149A, FBLN1, FCGRT, FECH, FGFR3, FHL1, FKBP1B, FOLR1, FOSB, FOXF1, FST, FXYD3, GAA, GALNT12, GDE1, GGCX, GGH, GLO1, GLT8D2, GLUD2, GNG10, GPM6A, GPX1,
GRN, GUK1, HACD2, HIP1, HLA-DQA1, HSD17B4, IDO1, IDS, IFI6, IFITM1, IFITM2, IFITM3, IFT57, IGFBP2, IL7R, ISG15, ISYNA1, ITFG1, ITGA4, ITGB5, KAT2B, KCNJ2, LAMP3, LANCL1, LEF1,
LSM5, LTA4H, LTBP1, MAGT1, MAN2B2, MAOA, MDFIC, ME2, MEIS1, METRN, MFSD1, MGAT4B, MN1, MPP1, MT1M, MXRA5, MYO1B, NDUFA7, NETO2, NPDC1, NQO2, NREP, NTS, NUPR1, OARD1,
OLFM4, OS9, P3H2, P4HA1, PAPSS1, PBLD, PCYOX1, PDLIM2, PGD, PIGT, PLA2G2A, PLS3, POMGNT1, PPP1R11, PPT1, PRAME, PRKAR2B, PRSS21, PSAT1, PSMB9, QDPR, RARRES2, RBP1, REEP5, RER1,
RIDA, RNF130, RNF5, RPS4Y1, RSAD2, RUBCNL, S100A10, SCARB2, SCD, SCNN1A, SDC2, SEC23A, SEL1L3, SELENBP1, SELENOW, SEMA3A, SERPINA1, SERPINE2, SERPING1, SH3BGRL3, SLC16A1, SLC35E3, SLC39A6, SLC4A4, SNX10,
SORD, SPARC, SPINT1, SPINT2, SRP9, SRSF1, SSR4, STC1, STOM, SULT1A1, TAP2, TCTN3, TGFBI, THBS2, THY1, TMED9, TMEM14B, TMEM158, TMEM230, TMEM45A, TMSB15A, TNFSF10, TNNC1, TPGS2, TPM1,
TPM2, TSPAN13, TSPAN3, TSPAN31, TSPAN4, TSPAN7, TSPO, TXN, UBE2E3, UCHL1, VAMP7, XAF1, XPNPEP1, XPOT, YIPF3, YWHAZ, ZDHHC4, ZNF532, ZSCAN18

Down-regulated or lower (248):
ABCF3, ABL1, ACBD3, ADAMTS5, ADNP, ADO, AKAP12, ALKBH1, ARHGEF3, ARHGEF7, ARID4B, ARMCX3, ARMCX6, BAG3, BAG5, BANP, BASP1, BCL10, BRPF1, BTG1, CALML5, CAPN6, CCDC59, CCNA2, CCNF,
CDC20, CDC25A, CDC25B, CDC42EP4, CDCA4, CDK7, CDKN1B, CDR2, CEBPA, CEBPB, CGRRF1, CHERP, CHIC2, CHORDC1, CKS2, CLP1, CNOT4, COIL, CREBBP, CRK, CX3CR1, DBF4, DCLK1, DDIT3, DDIT4,
DDX39A, DLK1, DNAJA1, DNAJA3, DNAJB1, DNAJB9, DUSP2, DUSP4, DUSP5, DUSP6, DYRK1A, EGR2, EIF4A3, EIF4ENIF1, ELF1, ENC1, FADD, FASTKD5, FBL, FEM1B, FHL2, FOSL1, FOXJ3, FOXO1, FOXO3,
GABRP, GATA3, GCH1, GEM, GEMIN4, GRWD1, GSPT2, GTF2B, HAUS3, HMOX1, HNRNPA1, HOPX, HSPA1A, HSPA2, HSPA6, HSPA8, HSPH1, ID2, IDI1, IER2, IER3, IER5, IFRD1, IMP3, IRS2,
IST1, JCHAIN, JMJD6, JUNB, KANSL2, KAT6A, KEAP1, KIF2A, KIN, KLF10, KLK5, KRT14, KRT15, KRT17, KRT23, KRT7, LRIF1, LTF, MAPK6, MARCKS, MCL1, MED17, METTL18, MIS12, MRM3,
MRPL46, MSANTD2, MTF2, MTPAP, MYBPC1, MYC, NET1, NFIL3, NFKBIA, NGDN, NKX3-1, NOL11, NOP56, NPAT, NRBF2, NRIP1, NTRK2, NUP50, NUP62, NXT1, OSER1, PANK2, PARP2, PATZ1, PELO,
PFKP, PHF20, PHF3, PHLDA1, PLAGL2, PLIN2, PLK1, PLPP3, POU2AF1, PPFIBP2, PPIF, PPM1D, PSMG2, PTGER4, PTRH2, PTX3, PUF60, RAB33A, RAE1, RBM15, RBM7, RET, RGS2, RHOF, RLF,
RNF111, RNF138, RNF19B, RNMT, RPP38, RRAGC, RRAS2, RREB1, RRS1, RUNX3, RYBP, S100P, SAP30, SAP30BP, SAV1, SCAF8, SCAND1, SCGB2A2, SEC24B, SERPINB3, SERPINB5, SERTAD2, SETD5, SIRT1, SIX2,
SLC19A2, SLC20A1, SLC25A44, SLC38A2, SLC6A14, SMAD1, SMAD7, SNRK, SNRPB2, SNX5, SOCS1, SOX4, SOX9, SPRY2, SRGN, SUV39H1, TAF5, TASOR2, TBP, TCN1, TEFM, TFAP2C, TFIP11, TGFBR3, TIMM9,
TIPARP, TLE1, TMEM11, TMEM70, TOB2, TSC22D2, TSKU, TSPYL5, TXLNA, UMPS, VAPA, WEE1, WIPF2, XBP1, YTHDF1, ZBED5, ZBTB1, ZCCHC2, ZFP36L2, ZNF146, ZNF263, ZNF267, ZNF410
